Organism: Homo sapiens
Source: Harmonizome dataset Tahoe Therapeutics Tahoe 100M Perturbation Atlas
Set type: drug perturbation
Association: gene-drug perturbation associations by differential expression of gene following drug perturbation
Measurement: gene expression by RNA-seq

Increased expression (100):
- SERPINE1 (serpin family E member 1)
- MT2A (metallothionein 2A)
- GAPDH (glyceraldehyde-3-phosphate dehydrogenase)
- PLOD2 (procollagen-lysine,2-oxoglutarate 5-dioxygenase 2)
- ITGA2 (integrin subunit alpha 2)
- FTH1 (ferritin heavy chain 1)
- CD44 (CD44 molecule (IN blood group))
- ERRFI1 (ERBB receptor feedback inhibitor 1)
- WWTR1 (WW domain containing transcription regulator 1)
- TGFBI (transforming growth factor beta induced)
- P4HB (prolyl 4-hydroxylase subunit beta)
- STC1 (stanniocalcin 1)
- BNIP3L (BCL2 interacting protein 3 like)
- ELL2 (elongation factor for RNA polymerase II 2)
- ARRDC3 (arrestin domain containing 3)
- MSN (moesin)
- ANXA2 (annexin A2)
- SMAD3 (SMAD family member 3)
- NPM1 (nucleophosmin 1)
- TNIP1 (TNFAIP3 interacting protein 1)
- HSP90AB1 (heat shock protein 90 alpha family class B member 1)
- RPL3 (ribosomal protein L3)
- MLF1 (myeloid leukemia factor 1)
- ENO1 (enolase 1)
- FOSL1 (FOS like 1, AP-1 transcription factor subunit)
- PDIA3 (protein disulfide isomerase family A member 3)
- NOTCH2 (notch receptor 2)
- RPS2 (ribosomal protein S2)
- EFNA5 (ephrin A5)
- STAT1 (signal transducer and activator of transcription 1)
- NR3C1 (nuclear receptor subfamily 3 group C member 1)
- ZBTB38 (zinc finger and BTB domain containing 38)
- SHB (SH2 domain containing adaptor protein B)
- FAM13A (family with sequence similarity 13 member A)
- TPM3 (tropomyosin 3)
- PDE10A (phosphodiesterase 10A)
- RUNX1 (RUNX family transcription factor 1)
- DPYSL2 (dihydropyrimidinase like 2)
- PFKP (phosphofructokinase, platelet)
- HLA-A (major histocompatibility complex, class I, A)
- HSPA8 (heat shock protein family A (Hsp70) member 8)
- IGFBP7 (insulin like growth factor binding protein 7)
- NFKBIZ (NFKB inhibitor zeta)
- DUSP6 (dual specificity phosphatase 6)
- PTPN14 (protein tyrosine phosphatase non-receptor type 14)
- YWHAQ (tyrosine 3-monooxygenase/tryptophan 5-monooxygenase activation protein theta)
- GRID1 (glutamate ionotropic receptor delta type subunit 1)
- NAV2 (neuron navigator 2)
- H1-0 (H1.0 linker histone)
- H1-4 (H1.4 linker histone, cluster member)
- PPFIBP1 (PPFIB scaffold protein 1)
- MYO9B (myosin IXB)
- SLC5A3 (solute carrier family 5 member 3)
- EEF1A1 (eukaryotic translation elongation factor 1 alpha 1)
- TMEM165 (transmembrane protein 165)
- SYAP1 (synapse associated protein 1)
- COL6A3 (collagen type VI alpha 3 chain)
- DCP1A (decapping mRNA 1A)
- ESYT2 (extended synaptotagmin 2)
- SUCO (SUN domain containing ossification factor)
- ARSJ (arylsulfatase family member J)
- KLF7 (KLF transcription factor 7)
- BACE2 (beta-secretase 2)
- MYH9 (myosin heavy chain 9)
- KTN1 (kinectin 1)
- ATP13A3 (ATPase 13A3)
- APLP2 (amyloid beta precursor like protein 2)
- BNIP3 (BCL2 interacting protein 3)
- CSF1 (colony stimulating factor 1)
- RPL4 (ribosomal protein L4)
- DEPP1 (DEPP autophagy regulator 1)
- TMF1 (TATA element modulatory factor 1)
- TIMP1 (TIMP metallopeptidase inhibitor 1)
- VEGFC (vascular endothelial growth factor C)
- ANGPTL4 (angiopoietin like 4)
- NFE2L1 (NFE2 like bZIP transcription factor 1)
- FSTL1 (follistatin like 1)
- UACA (uveal autoantigen with coiled-coil domains and ankyrin repeats)
- TNFRSF10B (TNF receptor superfamily member 10b)
- DNAJC5 (DnaJ heat shock protein family (Hsp40) member C5)
- ABLIM3 (actin binding LIM protein family member 3)
- PLAUR (plasminogen activator, urokinase receptor)
- RND3 (Rho family GTPase 3)
- CA12 (carbonic anhydrase 12)
- PARP14 (poly(ADP-ribose) polymerase family member 14)
- ZNF706 (zinc finger protein 706)
- P4HA1 (prolyl 4-hydroxylase subunit alpha 1)
- SEPTIN9 (septin 9)
- ZBTB11 (zinc finger and BTB domain containing 11)
- MTSS1 (MTSS I-BAR domain containing 1)
- FYTTD1 (forty-two-three domain containing 1)
- PCBP2 (poly(rC) binding protein 2)
- GNAI3 (G protein subunit alpha i3)
- KDM7A (lysine demethylase 7A)
- EIF4G2 (eukaryotic translation initiation factor 4 gamma 2)
- KMT2E (lysine methyltransferase 2E (inactive))
- OPTN (optineurin)
- LRRC8C (leucine rich repeat containing 8 VRAC subunit C)
- SLMAP (sarcolemma associated protein)
- TRAM2 (translocation associated membrane protein 2)

Decreased expression (100):
- COL1A1 (collagen type I alpha 1 chain)
- COL1A2 (collagen type I alpha 2 chain)
- TIMP3 (TIMP metallopeptidase inhibitor 3)
- TMSB10 (thymosin beta 10)
- VIM (vimentin)
- CADM1 (cell adhesion molecule 1)
- IER3 (immediate early response 3)
- CDH13 (cadherin 13)
- HSPA5 (heat shock protein family A (Hsp70) member 5)
- RPL35A (ribosomal protein L35a)
- ADAMTS6 (ADAM metallopeptidase with thrombospondin type 1 motif 6)
- PSD3 (pleckstrin and Sec7 domain containing 3)
- F3 (coagulation factor III, tissue factor)
- EXT1 (exostosin glycosyltransferase 1)
- COL5A1 (collagen type V alpha 1 chain)
- FBN1 (fibrillin 1)
- DPYD (dihydropyrimidine dehydrogenase)
- NDRG1 (N-myc downstream regulated 1)
- KCNMA1 (potassium calcium-activated channel subfamily M alpha 1)
- TPM4 (tropomyosin 4)
- CALD1 (caldesmon 1)
- TPT1 (tumor protein, translationally-controlled 1)
- SPARC (secreted protein acidic and cysteine rich)
- PTMA (prothymosin alpha)
- CALR (calreticulin)
- TRPS1 (transcriptional repressor GATA binding 1)
- RPS8 (ribosomal protein S8)
- SLC39A14 (solute carrier family 39 member 14)
- ABI3BP (ABI family member 3 binding protein)
- FTL (ferritin light chain)
- COL6A2 (collagen type VI alpha 2 chain)
- ZBTB20 (zinc finger and BTB domain containing 20)
- HLA-B (major histocompatibility complex, class I, B)
- SEMA5A (semaphorin 5A)
- ALCAM (activated leukocyte cell adhesion molecule)
- NKAIN3 (sodium/potassium transporting ATPase interacting 3)
- VCL (vinculin)
- CAVIN1 (caveolae associated protein 1)
- NALF1 (NALCN channel auxiliary factor 1)
- GLIS3 (GLIS family zinc finger 3)
- RRBP1 (ribosome binding protein 1)
- FNDC3B (fibronectin type III domain containing 3B)
- S100A9 (S100 calcium binding protein A9)
- SERPINE2 (serpin family E member 2)
- RPL11 (ribosomal protein L11)
- RPL23 (ribosomal protein L23)
- GFPT1 (glutamine--fructose-6-phosphate transaminase 1)
- GNB1 (G protein subunit beta 1)
- LMAN1 (lectin, mannose binding 1)
- JARID2 (jumonji and AT-rich interaction domain containing 2)
- PFKFB4 (6-phosphofructo-2-kinase/fructose-2,6-biphosphatase 4)
- PDE4D (phosphodiesterase 4D)
- CXCL8 (C-X-C motif chemokine ligand 8)
- FKBP10 (FKBP prolyl isomerase 10)
- STC2 (stanniocalcin 2)
- S100A6 (S100 calcium binding protein A6)
- ENO2 (enolase 2)
- RPS6 (ribosomal protein S6)
- GARS1 (glycyl-tRNA synthetase 1)
- MTDH (metadherin)
- COPB2 (coat protein complex I subunit beta 2)
- RPS24 (ribosomal protein S24)
- HSPA9 (heat shock protein family A (Hsp70) member 9)
- ANKRD11 (ankyrin repeat domain 11)
- HSP90B1 (heat shock protein 90 beta family member 1)
- SUPT3H (SPT3 homolog, SAGA and STAGA complex component)
- SOD2 (superoxide dismutase 2)
- ARL4C (ARF like GTPase 4C)
- SLC38A2 (solute carrier family 38 member 2)
- LPP (LIM domain containing preferred translocation partner in lipoma)
- MAML2 (mastermind like transcriptional coactivator 2)
- MBNL1 (muscleblind like splicing regulator 1)
- TRIO (trio Rho guanine nucleotide exchange factor)
- FN1 (fibronectin 1)
- TENM3 (teneurin transmembrane protein 3)
- TPM1 (tropomyosin 1)
- GOLGB1 (golgin B1)
- RBMS3 (RNA binding motif single stranded interacting protein 3)
- TNRC6B (trinucleotide repeat containing adaptor 6B)
- ABCA1 (ATP binding cassette subfamily A member 1)
- SCD (stearoyl-CoA desaturase)
- CLMP (CXADR like cell adhesion molecule)
- PLCB1 (phospholipase C beta 1)
- PALLD (palladin, cytoskeletal associated protein)
- TMSB4X (thymosin beta 4 X-linked)
- COL6A1 (collagen type VI alpha 1 chain)
- UBE2E2 (ubiquitin conjugating enzyme E2 E2)
- NEK10 (NIMA related kinase 10)
- CAMTA1 (calmodulin binding transcription activator 1)
- INHBA (inhibin subunit beta A)
- VDAC1 (voltage dependent anion channel 1)
- IARS1 (isoleucyl-tRNA synthetase 1)
- DCBLD2 (discoidin, CUB and LCCL domain containing 2)
- ZFAND3 (zinc finger AN1-type containing 3)
- COL7A1 (collagen type VII alpha 1 chain)
- COL3A1 (collagen type III alpha 1 chain)
- ACTG1 (actin gamma 1)
- LAMB3 (laminin subunit beta 3)
- UQCRB (ubiquinol-cytochrome c reductase binding protein)
- MARCKS (myristoylated alanine rich protein kinase C substrate)

Set: Bergenin_HS-578T
Bergenin perturbation in HS-578T cell line (Tahoe Therapeutics)
